Experiment: PPARA KO MOUSE GSE18564 CREEDSID GENE 543 UP
Species: Mus musculus (genes given as human orthologs)
Database: ChEA3 benchmark signatures
Content: genes that go up after a single transcription factor is knocked out, knocked down or overexpressed (GEO study)

Genes (249):
A1CF, AACS, ABCC3, ACACB, ACADM, ACOT1, ACOT4, ACTG1, ADAM11, ADH1A, ADH4, AK2, AKR1A1, ALAD, ALAS1, ALAS2, ALDH1L1, ALDOB, AMD1P2, AMY1A, ANG, ANPEP, AP3M1, APCS, APOA1,
APOA4, APOB, APOC2, APOC3, APOC4, APOF, APOH, APP, ASNS, ATF5, ATP1A1, ATP2A2, AZGP1, B2M, BDH1, BGN, C2, C3, C4B, C4BPA, C6, C8A, CANX, CD164, CD74,
CD81, CEBPA, CFH, CFHR2, CFI, CLEC2D, COL14A1, CP, CPT1A, CSAD, CSDE1, CSRP1, CTNNB1, CTSB, CTSL, CTSS, CTSZ, CYB5A, CYP1A2, CYP2E1, CYP51A1, DBP, DCN, DDX5, DHRS1,
DMGDH, ECM1, EFHD2, EGFR, EIF4A1, EIF4G2, ELOVL2, ELOVL5, EPHX1, ERRFI1, F10, F5, FBP1, FDFT1, FDPS, FETUB, FGL1, FN1, FTH1, G0S2, GHR, GJB2, GLUL, GM2A, GNE,
GOT1, GPCPD1, GPX4, GRN, GSTA3, GSTM1, GSTM2, GSTM3, GULOP, HAMP, HDLBP, HERPUD1, HHEX, HIPK2, HMGCR, HMGCS1, HNF4A, HNRNPK, HP, HPX, HRG, HSD11B1, HSD17B6, HSPA9, IDH2,
IDI1, IFI27, IFITM2, IFITM3, IL6ST, INHBE, IRF7, ITIH1, ITIH4, KHK, KNG1, KRT8, KYNU, LCN2, LECT2, LGALS3BP, LHPP, LPIN1, LPIN2, LRTM1, LY6E, MALAT1, MAN2A1, MEG3, MFSD1,
MKRN2OS, MMP12, MSMO1, MSRB1, MT-CO2, MT1A, MT2A, MTARC2, MTCH2, MTSS1, NAT8, NDRG1, NPR2, NR1I3, NRN1, NSDHL, NT5E, NUDT7, OAT, ONECUT1, ORM1, P4HB, PAH, PAPSS2, PCK1,
PCP4L1, PCTP, PDIA3, PGK1, PHYH, PIK3AP1, PLCXD2, PLK3, PNP, PON1, PON3, POR, PPA1, PPIA, PRDX1, PRODH, PROS1, PSMB7, PZP, RAPGEF4, RN7SK, RPL17, RPS12, RXRA, SAA2,
SELENOP, SELENOW, SERPINA6, SERPING1, SLC13A3, SLC1A2, SLC20A1, SLC22A1, SLC25A39, SLC38A2, SLC39A14, SLC4A4, SLC67A1, SLC6A9, SLC7A2, SLCO2A1, SORD, SPINT2, SQLE, SRPRA, SRSF5, STARD5, STEAP4, SULT1E1, TAT,
TDO2, TECR, TGM2, THRSP, TKFC, TLCD4, TM4SF4, TMEM176B, TMEM97, TMT1B, TOB1, TPI1, TSPAN31, TSPAN7, TTC39C, TUBA1B, TUBA1C, TUBB4B, UBC, UGT2A3, VAMP8, VLDLR, XBP1, XDH
